Gene list: Rbmx Tumorigenicity A1 Pkm GSE150548 1
Species: Homo sapiens
Database: Enrichr library RNAseq Automatic GEO Signatures Human
Study: GSE150548
Set type: genes differentially expressed between conditions of a GEO RNA-seq study

Up-regulated or higher (250):
KDELR1, CAPG, DMTN, MALL, ESYT1, PRR12, CALCOCO1, TKFC, HACL2, MRPL28, NOSIP, SLC38A12, CTD-2349B8.1, HS6ST1, SLC27A4, MGAT4B, DHRS3, TPRG1L, RAB5B, EPHB4, FARSA, CLU, WIPI2, ADORA1, RARG,
ALDH4A1, S100A16, NPTXR, ACTG1, PCK2, TSKU, PMP22, EMP3, LMNA, MXRA7, SLC25A1, UBE2R2, APOM, ECE1, C12orf57, NQO1, ASB13, TLE5, ENO1, JUP, C1QL4, SREBF2, DBN1, VDR, ARNT2,
DOLK, B4GALT1, TTYH3, PNPLA6, CDC25B, MAGED2, BCAS4, SLC48A1, AHCY, SNTA1, EEF1A2, MMP14, NDRG3, HSPB1, STUB1, CD99L2, SND1, CELSR1, CAPNS1, PSKH1, PLCD3, SZRD1, COL6A2, SMIM11B, ETV5,
RBMX, RPLP0, TNFAIP2, GNL1, NDRG1, THEM6, CERCAM, NIBAN2, TNNT1, CH507-9B2.4, VAC14, PFKL, TRIOBP, PPL, LY6E, PBXIP1, PNRC1, LRP10, G6PD, SPRYD3, ZNF385A, MKNK2, EEF2, AL513412.1, HMBS,
EPHX1, JADE2, NIPSNAP1, SOX12, IGFBP4, KREMEN1, SELENON, SLC44A2, PKP3, SLC35B2, HYOU1, SLC25A23, TNS3, HEXIM1, KRT80, ALDOA, STMN3, PADI2, SNX21, AC009133.22, BTBD2, LIPA, ECI1, ID3, PAK4,
ATP5F1C, CD320, ST6GALNAC6, GRN, MVP, UROD, ST6GALNAC4, AC024592.12, SLC2A4RG, SEPTIN9, RHOA, RPL13A, DDR1, TWF2, RNF187, VAT1, EGFL7, PHF13, SNAPC2, SCD, UBQLN4, APLP1, LRRC20, PIP4P1, PMEPA1,
TRUB2, ZDHHC9, TOM1L2, PSAP, BSG, CMBL, MYRF, ELFN2, PHGDH, SNN, HM13, ABR, FMC1-LUC7L2, TRMT112, TKT, MED22, GPX4, PLIN3, ZMIZ1, SDC3, NFIX, UBE2E3, PTPA, ZMYND19, SFN,
RPS10, TEAD2, MYO18A, P4HB, BCKDHA, BRI3BP, TARS2, LRP1, SH3BGRL3, CLSTN1, H1-10, AGPAT2, ANXA11, SURF4, DHCR24, TNFRSF1A, GRB7, TXNDC11, GRINA, PGD, MBOAT7, NUDCD3, SBF1, TIMP2, DDIT4,
TMEM9, TNRC18, MARCKS, ATG13, EEF1G, FTH1, CCM2, MAGED1, GPRC5C, SLC25A6, DDOST, CAPN1, RPS11, ATP5PF, PEMT, MFSD12, UBL4A, ANXA6, PDIA4, NUCB1, HSPA1B, EHD2, PPP1CA, FLOT2, C11orf98,
RPN1, INTS1, MDH2, CTSD, MVD, PYGB, PCDHGC3, RNF26, PTPRU, TMEM164, PRAG1, AC004057.1, DCAF11, GABARAP, AHNAK2, SEPTIN5, ZNF219, COMMD9, HLA-B, PCBP1, PINK1, FIS1, GPC1, PEPD, APOBEC3C

Down-regulated or lower (250):
DNTTIP2, NAV3, TRPM7, NSRP1, TNFAIP3, NEDD4, PTPRH, GNL2, CCN1, NFAT5, LRIF1, PLOD2, CWC22, DIS3, THOC2, HSP90AA1, CNTRL, SNAPC1, FGFR1OP2, ZNF326, ARHGAP11A, SLK, ASPM, VRK2, TWF1,
ZNF260, ETS1, ZNF615, ESF1, ARID4B, NOP58, BIRC2, SAT1, CEP135, ADAM9, TMF1, ECT2, DNAJC2, ZNF638, SLC4A7, SKIC3, ZUP1, EMC2, RAI14, RP11-159D12.5, EGR4, SPAG9, SBDSP1, MTREX, TPR,
COL12A1, ZNF699, MKI67, TMEM161B, INTS6, ARHGEF28, PIK3CD, KRTAP2-3, MCTP1, BCLAF1, TRIML2, KDM6B, GADD45B, NEDD4L, SLFN12, UAP1, TSC22D2, H2BC7, CENPF, PNN, ZFYVE16, RABEP1, AZI2, ZNF107, AKAP12,
AKAP9, ANKRD28, CSRNP1, XRN1, FAR1, PARD6B, SLC7A11, PMS1, HIVEP1, H2BC18, ATF3, FAM91A1, TMEFF1, FRMD6, DDX46, CLK1, EIF2S2, YTHDC1, CXCL8, RSRC2, ADM, PRPF38B, USP15, MAFF, ZNF91,
RAPGEF6, EIF3A, CCNT2, FOSL1, NAA25, PPIG, SMC3, NFE2L2, CCNL1, NIPBL, PKM, USO1, USP53, SLC12A4, H2BC4, POLK, TRAF1, ESCO1, SMURF2, FOSB, EIF5B, R3HCC1L, OTUD6B, NUAK2, GLS,
ITGA6, ANKRD1, KLF10, COPS2, ETAA1, GCC2, RANBP2, NPAT, NMD3, CXCL1, CEBPZ, TAF1D, RLF, MYSM1, REL, KIF18A, HIVEP2, ZNF451, C1QTNF3-AMACR, HPS5, ZC3H15, NR1D2, RP1-34B20.4, NFKBIE, UHRF2,
CHORDC1, PRP4K, SEPTIN7, PYROXD1, DUSP5, DBF4, RESF1, RP11-686D22.3, KTN1, TOGARAM1, PER1, KDM6A, DOCK4, EDN1, H2BC8, H4C8, BAZ1A, CLIP1, JMJD1C, YES1, ZZZ3, BDP1, BLTP1, ATRX, KLF4,
PLCB4, SMC5, ARRDC4, EGR1, RAD50, SERPINE1, ARL14EP, USP47, NRIP1, GOLGA8A, ZNF566, NR1D1, RNF6, BAZ2B, PRPF39, PDS5A, NEMF, TUT7, CTNNAL1, HDAC9, DEK, YTHDC2, NOCT, SMC4, FRYL,
MPHOSPH10, ZNF702P, GADD45A, SLTM, RNMT, ZNF226, MTIF2, G2E3, PILRB, IL6ST, ARHGAP29, DGKH, CHD2, JUN, MATR3, RBM39, HBEGF, DHX36, BHLHE41, ARID4A, FGD6, ERBIN, NAA15, TMX3, ZNF292,
ZC3H13, GOLGA4, MKLN1, STAG3L5P, TBK1, PNISR, HIF1A, EPG5, TIPARP, GOLGB1, BRCA2, CALD1, ABL2, CCDC18, SREK1, CENPE, LARP1P1, ROCK1, RIF1, WASHC4, ZNF84, BIRC3, ZNF146, ZBTB11, IFT80
